Set: 100nM AM580 GSE60956 mcf7:151
Species: Homo sapiens
Database: Enrichr library MCF7 Perturbations from GEO
Study: GSE60956
Set type: genes differentially expressed in MCF7 cells after a perturbation
Resource: http://www.ncbi.nlm.nih.gov/geo/

Up-regulated or higher (293):
ABLIM1, AKAP1, ALYREF, ANAPC16, ANG, ANKK1, ANXA9, ARHGAP1, ARPC1B, ARPC3, ASNS, ATF4, ATP1A1, ATP1B1, ATP5MC2, ATP6V0E1, ATP9A, BAMBI, BATF, BCAS3, BCL3, BDKRB2, BIRC5, BLVRA, BTF3,
BTG2, CA12, CBS, CDKN2D, CERS2, CIB1, CLDN7, CLNS1A, CLTC, CNNM4, CNP, CNPY2, COMTD1, COPS6, COX6A1, COX7C, CSDE1, CYP26A1, DAP3, DCTPP1, DDIT4, DDX27, DDX47, DHCR7, DHRS3,
DIAPH1, DYNC1H1, ECI1, EEF1A1, EEF1G, EEIG1, EIF1, EIF3A, EIF3H, EIF3J, EIF4EBP1, ELF3, ELOC, ELP2, EMC6, EPB41L4A-AS1, ESRP2, FAM162A, FAM174B, FAU, FBL, FOXA1, FRYL, FUT6, GAA,
GCN1, GCSH, GDF15, GGT6, GLA, GPI, GRN, GSTM1, GSTM3, GUSB, H19, H2AX, H3-3A, H3C6, HDGFL3, HECTD1, HLA-F-AS1, HLA-G, HMGN1, HMGN2P46, HNRNPM, HOTAIRM1, HOXA4, HPS6, HSPE1,
IFFO2, IFI27, ILDR1, IRF2BP2, JTB, JUND, KEAP1, KLC3, KLHDC2, KPNB1, LCE2D, LMCD1, LXN, MBOAT1, MDK, METRN, MGC10814, MGRN1, MLPH, MRPL41, MRPS12, MRPS25, MT1A, MT2A, MVD,
MYO1C, NACA2, NBPF10, NBPF11, NBPF14, NBPF15, NBPF19, NBPF3, NCOR2, NDUFAB1, NECTIN2, NFE2L1, NFKBIA, NIBAN2, NMB, NOP16, NOP53, NOP58, NOTCH2, NPIPB5, NQO1, NR2F2, OCIAD2, ORAI1, P4HB,
PABPC1, PABPC3, PCK2, PCTP, PDZD7, PFN1P2, PHLDA1, PIGT, PLAAT3, PNP, POP7, PREX1, PRKCD, PROSER2, PRSS23, PSMB10, PSMB9, PSME1, PSME2, PTRH2, PYCR1, RAMP1, RANBP1, RAX2, RBP1,
RGS10, RILPL2, RNF113A, RNF181, RPL10A, RPL11, RPL13, RPL13AP3, RPL14, RPL17, RPL19, RPL23, RPL23A, RPL23AP7, RPL26, RPL27A, RPL3, RPL30, RPL31, RPL32, RPL35, RPL35A, RPL36A, RPL36AL, RPL36AP40,
RPL37, RPL4, RPL41, RPL7A, RPL8, RPLP0, RPLP0P2, RPLP1, RPLP2, RPS10, RPS10P7, RPS11, RPS12, RPS14, RPS15, RPS17, RPS18, RPS19, RPS20, RPS21, RPS23, RPS24, RPS25, RPS27, RPS29,
RPS3, RPS4X, RPS5, RPS6P6, RPS7, RPS8, RPSA, RPSAP52, RTRAF, SELENOW, SEPTIN9, SERPINA3, SERPINA5, SERPINB1, SIX1, SLAIN2, SLC12A2, SLC22A5, SLC25A24, SLC35C1, SLC35E4, SMAD3, SMPD3, SNHG32, SNHG5,
SNORA7A, SPAG9, SPATS2L, SQSTM1, SREBF1, SRI, SRRM2, SSR2, SULF1, SYNGR2, TAP1, TARS1, TBCA, TFF1, TGFBI, TMEM106C, TMEM132A, TMEM14C, TMEM184B, TMEM51, TMPRSS4, TMX1, TNFAIP2, TPD52L1, TPT1,
TRMT5, UBOX5, UPF1, UQCRH, USP39, VAMP8, VHL, VMP1, XBP1, ZFHX3, ZFP36L1, ZFYVE21, ZKSCAN1, ZNF134, ZNF710, ZNG1B, ZNG1E, ZSCAN10

Down-regulated or lower (307):
CCT5, TMBIM6, FLJ22184, H3C8, JPT1, BEX3, TUBB6, TCEAL3, ATP5MG, RBM8A, DDX39A, TUBB, SEM1, CCT4, EMP2, HCN4, MYL12A, CCT2, CD81, HSPB1, DDX5, PPDPF, CACNA1I, PSMD4, LAMTOR5,
IFITM2, TUBB2A, GPR153, RNASEH2C, IFI44L, SQLE, CAPN2, MYL12B, RPL36, IGSF1, LGALS1, ILF2, COX6A2, ATP6AP1, SNRPF, COX7A2, SPTSSA, H1-2, S100A13, TMSB4X, H4C3, TUBA4A, H2AC19, HOXA3, METRNL,
PSMA6, AGR2, LYPD1, PTTG1, CXXC5, SYT12, SNRPD3, H2AZ2, TUBA1B, TMEM175, GPER1, LBX1, H2AJ, PPP1R14B, LAMB2, NUP107, TACSTD2, LOXL1, PPP1CA, GASK1B, GPR150, GAPDH, BAG1, HES7, EDF1,
MANF, LAMB3, S100A10, EN2, YWHAQ, BAX, GTF3C6, SNX6, STK26, TAGLN2, TMSB10, SLC25A3, IER2, PRR15L, TINCR, HTATSF1, CASKIN1, SCRIB, TNFRSF12A, CAPG, CFL1, DKK1, RBBP7, GALR3, UBC,
LRFN4, AARD, IFI30, CALCR, GTF2H2C, BST2, RHOC, IDI1, BCAM, NDUFA13, ENO1, PKP3, TUBB3, ADRA2C, CYP51A1-AS1, FADD, PDIA6, ACTL6A, IER5L, RCOR2, SLC25A5, GNAS, PFKP, IFITM1, AP2M1,
PSMA3, RAB31, TMEM205, EIF4A1, IFITM5, NME2, TPM1, EPHA4, TCEAL4, SEMA3C, EEF2, CLIC1, SOX3, HSPA1A, IER5, ZNF579, SPTSSB, S100A11, ALDOA, EIF3M, H2AC11, ATP6V0C, AREG, ATP5F1B, FHL2,
EPCAM, ATP5MK, SULF2, S100A6, RPS6, ANXA2P1, PSMD6, UBE2S, CD24, ACKR3, CSTB, EPOP, NUDT5, HOMER3, COL18A1, PSMB5, HSP90AA4P, TXN, KRT19, HCN2, DBI, H3-4, KRT8, SNRNP70, CALM2,
KYNU, MIF, IFITM4P, SUCO, AURKA, NDUFB1, ACTG1, PGK1, RPL27, CAV1, ACTB, TAX1BP1, POTEF, TST, FBXO2, NDUFS3, ULK1, EEF1A2, PSMA5, CDC42EP5, NHERF1, BRI3, TRIP6, TUBA1A, STUB1,
TKT, ATP5F1A, TCEAL6, DOK7, PFDN4, LDHA, PLK2, LAPTM4A, H3-5, PSMB6, PARP10, LAGE3, PNMA1, ADGRG1, NME3, CCN5, EDARADD, GGCT, CD63, FDPS, HSP90B1, MSRB2, NPNT, MICOS10, H3C15,
CRTC1, PLEKHA4, MGP, C19orf73, RPL37A, NOP10, LMNB1, LGALS3, FTL, YWHAZ, H2AC15, FOXQ1, ISG15, CDK4, GLI4, MYL6, ARHGAP36, SEMA4C, SPINT2, PRC1, LOC100130331, LOC644936, H2AZ1, MLH1, PSMC6,
LMNA, BCAS2, PSMC1, CEBPB, DRD4, TUBA1C, H2AC12, GRIN2D, MAFB, PSMC3, RPL38, KRT10, NPM1, DYNLT3, ZWINT, IFITM3, DNM1P35, CDV3, SMN1, THOC3, CSE1L, EIF4A3, MBOAT7, IFI44, PMEPA1,
COX8A, EIF4G2, H3C3, HSPH1, COX6C, ZFP36L2, PHOX2A, BMP8B, BASP1, PSMB1, PHLDA2, H3C13, TPSG1, MEX3D, SRSF7, SOD1, PSMB7, TUBB4B, H2BC13, H3-3B, HSP90AA1, CRABP2, KRT18, EIF4E2, GTF2H2C_2,
SRP14, DYNLL1, SPPL2B, KTN1, POTEE, BZW2, SLC2A4RG
